MECP2 MUT HUMAN GSE6955 CREEDSID GENE 2473 UP
Homo sapiens, ChEA3 benchmark signatures

Content: genes that go up after a single transcription factor is knocked out, knocked down or overexpressed (GEO study)

Genes (375):
GABRB1 TPI1 EIF4H WDR18 FTO PON2 WASF3 NDUFA1 WDR7 BSCL2 GPRC5B SV2A RPL13A RPS20 KIAA0513 PRDX2 ELOB IDH3G SDC4 AP3B2 ATP5F1C NMNAT2 UBE2M PGAP2 AP3D1
CYC1 PTPRZ1 COX7A2 BLCAP GFAP TBCB SCRG1 PUM1 PLEKHM2 ZNF212 MFN2 RPL14 MT1G AP2B1 AGT COPE NECAB2 RPL18AP3 COBL MLC1 TMSB10 HSPB1 RPS23 CLIP3 SYNGR3
MGST3 SCRN1 RPL11 SYT17 PLPP3 ITM2B TUBB3 RPL6 GLO1 UQCRFS1 TMBIM6 RPS18 PTPRF PTPRN2 TSC22D4 ARF1 CHD5 DDN YWHAQ RPL10A LMO3 ARR3 NCKAP1 PIP4K2B MEF2C
FHL1 SLC6A1 SASH1 ZNF428 ARNT2 GJA1 RPS16 CSNK1E PEA15 GPC1 TOMM7 CLPTM1 APBA2 NELFB RTL8C MT3 RPS10 NTRK2 RNPS1 ACO2 SEPTIN9 RPL30 AHCYL1 ADAR ALDOC
ATP5F1A KARS1 UTF1 CTIF CA11 WNT6 GATM RPL31 FOXG1 COX4I1 RAPGEF2 AKR1B1 HADHB RPL36A PSAP GLUD1 GLUL CRY2 RCAN2 ALDH6A1 NHERF1 COX6B1 FKBP8 GSTP1 CSPG5
GPX4 RPLP1 IDI1 ADD1 LMO4 PUM2 GPM6B RPL5 ZMYM3 PSD3 NFIX TUBA1A FEZ1 ACD NPY PRDX1 MAPK3 RPL18 SEPTIN7 PTPRK NCAN PTN SEPTIN2 RPS3 CLDN10
MAGED2 HSPA1B RPL10 SERPINF1 GAS2L1 ADD3 CLU RPL19 UCHL1 COX8A TAF15 TSPYL2 CIZ1 IDH2 CTSH CASC3 TSPAN7 FGFR3 RPS7 RHOA RAB6B NACC2 AMPD2 CRTC1 SPAG7
TMEM151B RPS11 NISCH RPS14 CRAT ANAPC5 RPS6 SGSM2 EIF3CL RPL35 ENO1 PCDHGA9 NDUFS4 RPS9 ATP5F1D TUBB2B SNTA1 SRI RPL27A MGRN1 ETFB ATP1A2 ATXN10 CYP4B1 ATP5MC1
AP2A2 BCL2L2 SYT11 CDK2AP1 PSD CYB5R3 RPL21 SERPINI1 RAP1GAP2 ALDH2 APOE DBP FXYD1 NDUFAF3 PKIG MYL6B ZMYND10 ATP1B2 GPX1 HBB PRMT1 EZR SLC35E2A PHGDH PALLD
BECN1 EEF1B2 DPYSL3 DCAF11 MAOB PSMD2 SLC25A6 FAU NDUFS5 RAB31 ISCU SST PNMA2 PHB2 HTRA1 PI4KAP2 ARHGEF4 NR1D1 PTGDS MSMO1 B3GNT2 PABPC1 ACTG1 FSCN1 SLC25A3
KLHDC3 RPS3A HBA1 SRP9 CIRBP RPS25 NDN NACA RPS27A AMOT AGAP1 RPL23A RPL27 RIMS3 FAM107A UBB SIPA1L1 EEF1G UQCR11 DDB1 GRIN2C CSRP1 MT1E DCTN3 CADM1
RTEL1 MGLL IP6K1 FOXO3 MIF RPL32 FABP7 THRA ABR SMARCD3 TUBB4B MYCBP2 RPS15 TUBA3C NDUFV1 APC2 AUTS2 CDH4 ADGRB1 TCEAL1 CNTNAP2 RPLP2 RPS5 GABARAPL2 VEGFB
CST3 LRRC14 GABRA5 ABLIM1 TSPOAP1 RERE MAGED1 SELENBP1 RPL7 RPL12 POLR2I ANP32A CDC42EP4 NDUFB5 KCNMB1 ATP6V1E1 GRN MT1F MT1H RPL4 SUGP2 USP11 WIF1 RPL3 MAP1LC3B
EEF2 DIO2 MAPK8IP2 RPS19 HSPA1A RPL13 SUN1 CTSD PPP1R26 AK4 KAT2A ATP6V1F PIN1 TMT1A TUBA4A MT1M SDHA RPL41 RPL38 MARCKSL1 ARHGDIA SLC1A3 HPCAL1 PALM MT1A
FLOT2 ITGA7 RPS17 RPS27 DENND5A RPS24 CCDC57 DEXI INPP5J RPSA2 RIDA MAGI2 R3HDM1 EHMT2 BSG RPS21 NDUFB8 RPL17 CBX7 CDK2AP2 RPL8 LYZL6 YBX1 RPL15 L1CAM
